Organism: Homo sapiens
Source: Enrichr library RNAseq Automatic GEO Signatures Human
Set type: genes differentially expressed between conditions of a GEO RNA-seq study

Up-regulated or higher (250):
STX3, TECPR2, SERPINH1, NPTN, ECM1, BSDC1, SLC35D2, ST3GAL3, SIAE, CREB3L1, PTPRQ, CALCOCO1, EVC, TGFBR3, ALDH1L2, SUSD1, ORMDL3, RP11-1280N14.3, ZBTB47, HLA-E, BMP1, TIMP2, CASP4, NIPAL3, STS,
SEMA3A, CRCP, STK40, YOD1, SYNE1, KRCC1, HOXC6, ITGA5, H1-6, H2BC18, ZFAND2A, HSPG2, H2BC12, CPA4, FBXO10, FN1, CLU, COL6A2, WIPI1, SLFN5, H2AC6, GAA, SRC, GRN, ATXN1,
RGPD2, CTSD, CYBRD1, PCDHGA4, GBP3, FNDC3B, GDF11, POU6F2, CTIF, WDR87, TNFRSF10D, MFAP5, MAP2, ERP44, PON2, LAMC1, SECISBP2, ULK1, PGAP6, GRAMD2A, LGMN, SERPINB7, TAS1R3, ECE1, MRC2,
H2BC12L, H4C9, ZNF91, OR7E19P, MTRNR2L8, GLB1, PLEKHO2, MROH1, KDM6B, TTC17, KLHL3, PLBD2, LTBP3, CEMIP2, TP53TG3E, STX1A, SACK1H, DDR1, SQSTM1, EFEMP1, VASN, GTF2IRD2B, MAPKBP1, IFRD1, NFE2L1,
NR1H4, H1-2, BTN2A2, NEB, SERPINE2, MTRNR2L12, ERN1, STC2, BAZ2B, VGLL4, DNAJB2, CHGB, MXD4, MTHFR, AC004980.7, ATP10D, CMTM3, H2BC8, PSAP, HERPUD1, AGRN, STX6, STPG4, DYRK1B, EZH1,
SEL1L3, MEGF8, AP5Z1, NECTIN2, NPEPPS, MKNK2, ANTXR1, APOE, GPX3, CABCOCO1, MR1, MANSC1, ITGA2, FKBP10, PRKACB, CCDC90B, MTRNR2L1, TRNP1, PLD3, TSPAN3, PARD3B, PCMTD1, MFGE8, GADD45A, PBXIP1,
NPFFR2, GLIS2, IFI27L2, UROS, COX19, HEY1, BAZ2A, TSBP1, MTRNR2L11, SEZ6L2, ARL6IP5, CD99L2, COL5A2, SERPINI1, RP11-235E17.2, ZNF875, HEXA, ADGRL1, KCTD7, TBC1D9, ITPKC, BRPF3, H2BC5, SLC46A3, DYNC1I1,
IDUA, ZNF493, PTPN21, MICA, ANKRD52, CLN8, QSOX1, FBN1, HGSNAT, ERMAP, COL6A1, SPRYD3, MIDN, ATP6AP1, RP11-106M3.2, LAMB1, TECPR1, TULP3, IGF2R, NCKAP5L, LIMK1, SLC2A3, PKD1, MAPRE3, FAM168A,
MAPK10, ARMCX3, KCTD13, RECK, PITPNM2, FBXO2, GLMP, APLP2, H2BC4, H4C8, UNKL, TPRG1L, TNFRSF21, ABCA1, CNOT12, ZNFX1, ARRDC4, MAP3K15, TET3, ZNF469, H2BC21, EVI5L, EPB41, RP11-777B9.5, CLIP4,
PLXNA1, ZNF219, TOM1L2, MGAT4B, PIK3IP1, DNAH1, ATOSB, UCHL1, CD63, PLEKHM1, MAN2B1, ZSWIM6, DUSP22, FAM3C, RSPH3, ING4, JAG1, NSMF, YPEL2, RAB11FIP5, LRRC37A3, VLDLR, FAM234B, ZSWIM4, SDSL

Down-regulated or lower (250):
AC027682.1, AHCYL1, AHNAK2, ALDH1B1, ANLN, AP1M1, AP3S1, ARF6, ARHGAP11A, ARL5B, ASPM, ASRGL1, AURKB, AXL, BAP1, BCKDK, BCL2L2, BIRC5, BTF3, BTG3, BTN2A1, BUB1, BUB1B, BZW1, BZW1P2,
CACYBP, CAV1, CBFB, CCHCR1, CCNA2, CCNB1, CCT2, CCT4, CCT7, CDC20, CDCA2, CDCA3, CDCA8, CDK1, CDR2L, CENPA, CENPE, CENPF, CENPI, CENPU, CEP55, CEP97, CHUK, CIP2A, CKAP2L,
CKS1B, CKS2, CMTM4, CNOT11, COPS6, COX11, CPAP, CUL4A, DARS2, DBF4, DEPDC1, DLGAP5, DSCC1, DSN1, DTYMK, E2F8, ECT2, EIF3D, ERCC6L, ERO1A, ESPL1, F2RL1, FAABTP, FAM120B, FBXO5,
FOXM1, GEN1, GLDC, GLO1, GRK3, GTF2H2C_2, GTSE1, H2AX, H2AZ1, HMGB1, HMGB3, HMGN4, HMMR, HNRNPDL, HSPE1, INCENP, INTS8, IQGAP3, ISOC1, KBTBD2, KIF11, KIF14, KIF15, KIF18B, KIF20B,
KIF2C, KIF4A, KIFC1, KLHL8, KNL1, KNSTRN, KPNA2, KPNA3, LBR, LDHA, LDLRAD3, LMNB1, MAD2L1, MAPK6, MARCKSL1, MED28, MIS18BP1, MKI67, MMD, MRPL12, MSMO1, NACA, NCAPG, NCAPG2, NDC80,
NEIL3, NKIRAS2, NRM, NUF2, NUSAP1, ORC5, PAGR1, PAQR4, PASK, PBK, PCGF5, PERP, PFDN4, PIK3R1, POC1A, PODXL, PPIP5K2, PRC1, PRR11, PSMG2, PYGL, RECQL, RFC3, RFWD3, RHOXF2,
RNASEH2A, RNF220, RNF26, RNPS1, RPL10A, RPL11, RPL15, RPL17, RPL23, RPL26, RPL27, RPL29, RPL31, RPL32, RPL34, RPL35, RPL35A, RPL36, RPL37, RPL37A, RPL38, RPL39L, RPL41, RPL5, RPL6,
RPL7, RPL7A, RPL7L1, RPL8, RPL9, RPL9P8, RPS10, RPS14, RPS15, RPS17, RPS18, RPS24, RPS3, RPS3A, RPS4X, RPS6, RPS7, RPS8, RRM2, RUMY1, RUMY2, RUMY3, RUMY4, SACK1D, SERBP1,
SGO1, SGO2, SHLD2, SIRT1, SKA3, SLC25A4, SLC7A2, SMC4, SNRPB, SNX12, SOAT1, SPAG5, SPC25, SPRTN, SRSF2, STIL, STRN, TACC3, TBC1D1, TCF19, TFRC, TICRR, TMCC3, TMEM158, TMEM183A,
TMEM245, TMEM64, TMEM87A, TMPO, TMX1, TOP2A, TPX2, TSN, TTK, TUBB4B, TYMS, UBE2C, UGP2, URI1, USP12, USP14, UTP14A, VANGL1, VGF, VMA21, WDR82, WRAP53, WWC2, YBX2, YEATS2

Set: Yeats2 Links Acetylation Non-Small GSE90781 1
Study: GSE90781
